Perturbed factor: FOXO1 (DataSet_01_270)
Species: Homo sapiens
Database: KnockTF
Method: differential expression after knockdown or knockout of a transcription factor or cofactor; direction is not given

Most changed genes, in the source's order (500):
SELE, CYTL1, CCL2, CCL20, CX3CL1, IL33R, CXCL8, GJA4, CXCL2, C2CD4B, IL1A, EFNB2, PLA2G4C, PLVAP, RGS4, GMFG, LTB, IL33, SLC46A3, PALD1, SERPINB1, GPC5, IER3, STMN3, FABP4,
VCAM1, COLEC12, RAB8B, ICAM1, CXCL10, HES4, SH3GL1, AP1M1, LRATD2, TXNIP, HBEGF, ALOX5AP, KRT80, JAM3, CD34, CENPB, EBI3, FAM124B, MAPK6, MYL12A, SLC7A7, PRICKLE1, ANGPT2, CETP, IGFBP6,
CRTAC1, SNCAIP, DDAH1, PLSCR4, ADAMTS1, EFNA1, SMS, IRAK2, ALCAM, ANKRD9, CDC20, GJA1, SLCO2A1, CSF2, FAM107A, SRM, APLN, MMP10, LLGL1, ADGRF5, TANK, VIP, LMNB2, MT1F, LRRC32,
LYPD1, TGFBR3, TYMS, CASP1, LRP3, CDCA5, SLC2A3, CD69, AURKB, UBE2C, PIK3C2A, CDT1, SEMA3G, ITM2C, MGST2, PCDH12, LOC643733, NENF, DENND6B, SPARC, MCM6, CLDN5, PCMTD1, PDGFB, IL32,
TOP2A, KLHDC8B, SCHIP1, ITPRID2, POM121C, CALM1, RRAS2, PECAM1, GINS2, SERINC1, MRPS24, KHSRP, TMEM14C, CEBPD, POMGNT1, CXCL1, ZNF185, PIK3R2, TNFRSF6B, CDCA7, STX12, LHX6, NCOR2, MCAM, KLF2,
LAMTOR2, TP53INP1, MSMP, ARSD, PTGER4, ECT2, ZDHHC8, MPRIP, MYL5, COMMD10, IQCK, SNHG1, MCM5, CRACR2B, ART4, MCM4, PGF, CCL7, GINS3, YPEL2, ADGRG6, PIP5K1C, TUBB2B, DKK3, FILIP1L,
DENND11, TMOD1, SPOCD1, TRABD, CSGALNACT1, NOS3, SERPINE1, STC2, CENPF, NUSAP1, UHRF1, ACTA2, FSTL5, KIF20B, CCNB2, EIF4EBP2, PLCG2, IFNGR1, ABI3BP, LRRFIP1, TMX3, RIN2, PLEKHA1, KIF2C, CKS1B,
UBE2T, GEMIN4, ASPM, GBGT1, MCM7, TANC1, TFPI, SMARCA4, NFIB, PTPRE, STAT3, OAZ2, CYB561, CCN1, COQ3, BNIP2, PHACTR2, KRT19, CDS2, EVL, DLGAP5, ACKR3, CXCL5, CARM1, CTHRC1,
LIMS1, SPOCK1, CFLAR, PRSS3, STX3, RFC4, FLNC, SAMD9L, TIGD5, BOP1, SLC16A3, ABHD17C, SGK1, ROBO4, CDCA8, APOLD1, ULBP2, CHAF1B, SEC14L1, MYH10, LEPROTL1, DLL4, IDI1, FANCG, ADCY4,
ULK1, CAPN11, ITGAV, CCND2, CLDN12, NDFIP2, SELENOM, SPPL2A, RFWD3, MGP, GJA5, ZYX, PELI1, BMP4, ADAMTS18, TTK, TOMM34, NCOA7, ANTXR2, NOX4, BBS1, ADAM19, SOD2, CXXC5, DOLK,
GLS, DUSP6, DDX39A, GDF15, ASF1B, LSM2, CMTM8, CD81, TOMM40, COL4A2, SYNM, NPM3, TPRG1L, IL18BP, DPYSL3, STIL, GPRC5A, PFAS, BTBD2, RPS7, PEA15, CYFIP2, SHC1, TRIM47, CLEC1A,
FLOT1, RSPO3, TNFRSF10D, PTGES2, SAMD4A, DCP2, AURKA, PBK, LOC644936, GRPEL2, TM2D2, TIPE1, EXOSC6, TPX2, MAP1LC3B, MYCT1, SPC24, TMEM14B, CKS2, TMTC4, CENPA, PRNP, SLC35G2, SH2D3C, NUCB2,
SACK1D, AARS1, KIFC1, TBL1X, LY96, FEM1A, TTF2, CAVIN2, TNFRSF4, KAT2A, TNFSF10, FOXO1, ZC3H12C, LIPG, CCNA2, MED16, HJURP, TP53I13, STXBP2, CCDC106, IGFBP3, SMAGP, KRT7, TPM1, TRIP6,
CARD11, SORBS2, SH3TC1, MELK, ADAM9, MPZL2, ADGRA2, EHD1, PRICKLE2, PLEKHO1, LYL1, YIPF6, BCL2L12, TXNRD1, NCKAP1, FBXL2, CKAP2L, MRPS26, CTSO, CENPN, CANX, RPL39L, PPIL1, MCM3, AFAP1L1,
FAT1, F2RL1, FAM120A, CBX6, ESM1, ELAPOR1, HMMR, TSPAN7, PDXP, PYCARD, PRIM1, LOC728643, ELMOD1, NOP16, NNMT, ROBO3, CPSF1, KIF22, KDR, GIMAP8, PURB, SULT1B1, ARHGEF18, ANKRD11, EXOSC8,
C1QTNF5, CD9, TIMELESS, TNFRSF1B, CDR2L, ITGA3, FAM174B, BCAT2, IL27RA, PTTG1, THOP1, ANKRD46, BUB1, POP7, RASGRP3, JAK1, NIF3L1, ZNF366, FANCE, CUBN, MSH6, ANO6, CALD1, LRFN3, SPDL1,
FAM89A, FBL, GRK2, LYRM1, TMEM106C, ZNF467, TIMCC, SQLE, LAP3, KRCC1, DLL1, GPSM3, MCM2, PRRG1, GTSE1, ST3GAL6, MTA1, ID1, CRELD2, GRINA, POLE2, GBP1, ZNF142, LXN, EFHD2,
EDN1, CTDSPL, STAB1, SLC25A22, AVPI1, DICER1, SLC44A2, FNDC3B, JAG2, POLR1E, NUAK1, TACSTD2, IMPDH2, CCL14, THOC6, TUBB4B, NEK2, LMO2, PLS3, SUSD1, GBP2, PGM2L1, SNCG, FAM24B, UGCG,
NLGN1, PTPN4, NAT10, GDI1, TRMT5, DYSF, FLJ40194, CHEK1, SGCE, HADH, OLFML2A, HOXA5, CCL1, IMP4, ITFG1, EXOC6, ITM2B, PTOV1, CRELD1, SLIT2, MTHFD1L, WSB2, TGFB1I1, ATP2A2, TENT5B,
E2F2, CTXN1, GABARAPL2, PLXND1, TM4SF1, ALDH18A1, ATP1B1, CCDC24, ANXA1, PALLD, GALC, NCAPG, ABLIM1, TIPE3, HACD1, IFRD2, SOX17, MSX1, AIF1L, ASGR1, H4C3, ARHGEF3, RASSF2, AKAP12, HEG1
